Organism: Homo sapiens
Source: CM4AI KOLF21J CRISPRi Gene Perturbation Atlas, Harmonizome

Up-regulated genes (195):
ABCB11, ABCD2, ADAT3, AIPL1, ALDH3A1, ANKRD20A1, APBA1, APOA5, APOL3, ASDURF, ATOH7, BAHD1, BIN2, C11orf21, C14orf180, C19orf44, CA5A, CACNG1, CASQ2, CATSPER2, CBLN3, CCDC87, CCL25, CCR4, CCR8,
CD79A, CEACAM20, CEMP1, CEP104, CERK, CFAP157, CFB, CHD4, CHRFAM7A, CHRM1, CIB4, CLCA2, CNTNAP1, COL22A1, COMP, CPA2, CPLX1, CRYBB2, CTAGE9, CXCR6, CYP3A4, DMRTC1, DRC5, DRGX, DSC1,
EIF2S3, EMC9, ERVW-1, FGF12, FGF7, FNDC10, FOLH1, FOXC1, FOXN3, GAL3ST2, GARIN1A, GBX1, GLYATL1B, GMEB2, GNA15, GOLGA8K, GP1BB, GPR149, GPR75, GSTT2B, GUCY2F, GXYLT2, HCRTR2, HECTD2, HHLA2,
HMGB4, HNF4A, HPGDS, HRH1, HSPB9, HTD2, IGFBP7, IL10RA, IL12B, IL17D, IL23R, IL40, INHBC, IZUMO3, KATNBL1, KLHL6, KLK2, KRT222, LAMB4, LHFPL7, LHX2, LIMS4, LPIN2, LPO, LRRC70,
LRRC73, LTB, LTB4R2, MAP2K5, MLIP, MMRN1, MRFAP1L1, MRPS14, NCALD, NEU4, NKD2, NKX6-1, NLRP2, NPIPB9, NPY2R, NTN5, NUDT15, OOSP1, OR1L6, OR2A1, OR2L3, OR52H1, OR52P1, OSBPL9, PADI1,
PADI4, PBOV1, PCDHGC4, PGGHG, PLA2G4D, PLK4, POLR3A, POPDC2, POTEI, PPP1R14D, PPP1R1A, PPP1R27, PRG4, PRKCSH, PSG2, PTCHD3, RAB44, RILPL1, RNASE6, RNF186, RTL9, S100P, SCGN, SERPINB7, SIX3,
SLC32A1, SLC35G5, SLC5A1, SLC6A18, SLC6A4, SMAD2, SOSTDC1, SPMAP1, SPMIP7, SRPX2, STING1, SYNJ1, TACSTD2, TAS2R13, TAS2R5, TCF20, TCP11, TECRL, TIPE2, TLX2, TMC2, TMEM176A, TMEM191B, TMEM235, TMIGD3,
TNNI1, TOR4A, TP73, TRARG1, TRIM55, TRIML1, TSPAN1, TWIST1, USP17L7, WDR33, WFDC6, WRN, XPO5, ZC3H12D, ZMYND10, ZNF366, ZNF436, ZNF705D, ZNF726, ZYX

Silenced gene: ATP5IF1
